Organism: Homo sapiens
Source: Enrichr library LINCS L1000 Chem Pert
Set type: genes differentially expressed after treatment with a drug or compound
Resource: https://clue.io/

Up-regulated or higher (78):
- ULBP1 (UL16 binding protein 1)
- ATP2C1 (ATPase secretory pathway Ca2+ transporting 1)
- CRYZ (crystallin zeta)
- ARID1A (AT-rich interaction domain 1A)
- GTF2H3 (general transcription factor IIH subunit 3)
- CASP6 (caspase 6)
- PEX5L (peroxisomal biogenesis factor 5 like)
- TRIM13 (tripartite motif containing 13)
- COMT (catechol-O-methyltransferase)
- ELP4 (elongator acetyltransferase complex subunit 4)
- HIGD1B (HIG1 hypoxia inducible domain family member 1B)
- DCLK1 (doublecortin like kinase 1)
- CBLL1 (Cbl proto-oncogene like 1)
- ARFGEF1 (ARF guanine nucleotide exchange factor 1)
- CENPS (centromere protein S)
- CD33 (CD33 molecule)
- FAM53C (family with sequence similarity 53 member C)
- CHRNG (cholinergic receptor nicotinic gamma subunit)
- CCDC59 (coiled-coil domain containing 59)
- TLCD3A (TLC domain containing 3A)
- CACNG4 (calcium voltage-gated channel auxiliary subunit gamma 4)
- PRCP (prolylcarboxypeptidase)
- NOSIP (nitric oxide synthase interacting protein)
- PKP3 (plakophilin 3)
- CT62 (cancer/testis associated 62)
- EEF1E1 (eukaryotic translation elongation factor 1 epsilon 1)
- ALDH4A1 (aldehyde dehydrogenase 4 family member A1)
- CALU (calumenin)
- CAPN10 (calpain 10)
- HK1 (hexokinase 1)
- FRS2 (fibroblast growth factor receptor substrate 2)
- CCNA1 (cyclin A1)
- UBR5 (ubiquitin protein ligase E3 component n-recognin 5)
- KIF2C (kinesin family member 2C)
- DUT (deoxyuridine triphosphatase)
- CTTN (cortactin)
- OXA1L (OXA1L mitochondrial inner membrane insertase)
- AGK (acylglycerol kinase)
- DNMT3L (DNA methyltransferase 3 like)
- HCCS (holocytochrome c synthase)
- SHB (SH2 domain containing adaptor protein B)
- AK2 (adenylate kinase 2)
- NPY (neuropeptide Y)
- CYP2C9 (cytochrome P450 family 2 subfamily C member 9)
- FFAR2 (free fatty acid receptor 2)
- PCM1 (pericentriolar material 1)
- ARHGEF5 (Rho guanine nucleotide exchange factor 5)
- STK10 (serine/threonine kinase 10)
- CACNG5 (calcium voltage-gated channel auxiliary subunit gamma 5)
- GLP2R (glucagon like peptide 2 receptor)
- ATF4 (activating transcription factor 4)
- STAT1 (signal transducer and activator of transcription 1)
- C11orf71 (chromosome 11 open reading frame 71)
- CACNB2 (calcium voltage-gated channel auxiliary subunit beta 2)
- CD209 (CD209 molecule)
- CHST10 (carbohydrate sulfotransferase 10)
- COL1A1 (collagen type I alpha 1 chain)
- HIGD1A (HIG1 hypoxia inducible domain family member 1A)
- KIAA0753 (KIAA0753)
- CYP4A11 (cytochrome P450 family 4 subfamily A member 11)
- CLEC4A (C-type lectin domain family 4 member A)
- BIRC2 (baculoviral IAP repeat containing 2)
- DACH1 (dachshund family transcription factor 1)
- GPER1 (G protein-coupled estrogen receptor 1)
- SYK (spleen associated tyrosine kinase)
- CDC42BPA (CDC42 binding protein kinase alpha)
- FGFR2 (fibroblast growth factor receptor 2)
- GET3 (guided entry of tail-anchored proteins factor 3, ATPase)
- MPC2 (mitochondrial pyruvate carrier 2)
- CCT6A (chaperonin containing TCP1 subunit 6A)
- PPIL2 (peptidylprolyl isomerase like 2)
- CD3E (CD3 epsilon subunit of T-cell receptor complex)
- CAV2 (caveolin 2)
- CCDC6 (coiled-coil domain containing 6)
- ANP32A (acidic nuclear phosphoprotein 32 family member A)
- FAM182B (family with sequence similarity 182 member B)
- MAPKBP1 (mitogen-activated protein kinase binding protein 1)
- AKR1C2 (aldo-keto reductase family 1 member C2)

Down-regulated or lower (98):
- ABCA5 (ATP binding cassette subfamily A member 5)
- ABCA6 (ATP binding cassette subfamily A member 6)
- ABCC3 (ATP binding cassette subfamily C member 3)
- ABHD2 (abhydrolase domain containing 2, acylglycerol lipase)
- ADAMTS7 (ADAM metallopeptidase with thrombospondin type 1 motif 7)
- ADH5 (alcohol dehydrogenase 5 (class III), chi polypeptide)
- ADRA1A (adrenoceptor alpha 1A)
- ADRB1 (adrenoceptor beta 1)
- AHNAK (AHNAK nucleoprotein)
- AKTIP (AKT interacting protein)
- ANAPC5 (anaphase promoting complex subunit 5)
- ANGPT2 (angiopoietin 2)
- AQP1 (aquaporin 1 (Colton blood group))
- ARAP3 (ArfGAP with RhoGAP domain, ankyrin repeat and PH domain 3)
- ARF6 (ARF GTPase 6)
- ARHGAP19 (Rho GTPase activating protein 19)
- ARMC9 (armadillo repeat containing 9)
- ATP2A3 (ATPase sarcoplasmic/endoplasmic reticulum Ca2+ transporting 3)
- ATP6V0A1 (ATPase H+ transporting V0 subunit a1)
- ATP6V1D (ATPase H+ transporting V1 subunit D)
- ATP8B2 (ATPase phospholipid transporting 8B2)
- AURKA (aurora kinase A)
- B4GALT4 (beta-1,4-galactosyltransferase 4)
- B4GALT7 (beta-1,4-galactosyltransferase 7)
- BICD2 (BICD cargo adaptor 2)
- BRD3OS (BRD3 opposite strand)
- BTD (biotinidase)
- BZW1 (basic leucine zipper and W2 domains 1)
- C1orf56 (chromosome 1 open reading frame 56)
- CAD (carbamoyl-phosphate synthetase 2, aspartate transcarbamylase, and dihydroorotase)
- CCL17 (C-C motif chemokine ligand 17)
- CCND3 (cyclin D3)
- CD163 (CD163 molecule)
- CHRNA5 (cholinergic receptor nicotinic alpha 5 subunit)
- CMA1 (chymase 1)
- COL4A3 (collagen type IV alpha 3 chain)
- CTNNA2 (catenin alpha 2)
- CTRB2 (chymotrypsinogen B2)
- DDX28 (DEAD-box helicase 28)
- DDX31 (DEAD-box helicase 31)
- DNPH1 (2'-deoxynucleoside 5'-phosphate N-hydrolase 1)
- DPP6 (dipeptidyl peptidase like 6)
- DPY19L2P2 (DPY19L2 pseudogene 2)
- DYNC1LI2 (dynein cytoplasmic 1 light intermediate chain 2)
- EED (embryonic ectoderm development)
- EID1 (EP300 interacting inhibitor of differentiation 1)
- FAM149B1 (family with sequence similarity 149 member B1)
- FOXO1 (forkhead box O1)
- FRS3 (fibroblast growth factor receptor substrate 3)
- GABRE (gamma-aminobutyric acid type A receptor subunit epsilon)
- GAPDH (glyceraldehyde-3-phosphate dehydrogenase)
- GAS7 (growth arrest specific 7)
- GATA3 (GATA binding protein 3)
- GCNT3 (glucosaminyl (N-acetyl) transferase 3, mucin type)
- GRIA3 (glutamate ionotropic receptor AMPA type subunit 3)
- GYG2 (glycogenin 2)
- HADHA (hydroxyacyl-CoA dehydrogenase trifunctional multienzyme complex subunit alpha)
- HFE (homeostatic iron regulator)
- HHLA1 (HHLA1 neighbor of OC90)
- HSPH1 (heat shock protein family H (Hsp110) member 1)
- IAPP (islet amyloid polypeptide)
- IGFBP1 (insulin like growth factor binding protein 1)
- IGFBP2 (insulin like growth factor binding protein 2)
- IGHM (immunoglobulin heavy constant mu)
- IL16 (interleukin 16)
- IMPG1 (interphotoreceptor matrix proteoglycan 1)
- JMJD7 (jumonji domain containing 7)
- KNOP1 (lysine rich nucleolar protein 1)
- LDAH (lipid droplet associated hydrolase)
- LINC01565 (long independently transcribed non-coding RNA 1565)
- LMX1B (LIM homeobox transcription factor 1 beta)
- MCTP1 (multiple C2 and transmembrane domain containing 1)
- MELK (maternal embryonic leucine zipper kinase)
- MYO1F (myosin IF)
- NR2E3 (nuclear receptor subfamily 2 group E member 3)
- NREP (neuronal regeneration related protein)
- NRIP3 (nuclear receptor interacting protein 3)
- OLFML2B (olfactomedin like 2B)
- PDIA6 (protein disulfide isomerase family A member 6)
- PHGDH (phosphoglycerate dehydrogenase)
- PKLR (pyruvate kinase L/R)
- PPWD1 (peptidylprolyl isomerase domain and WD repeat containing 1)
- PRPF18 (pre-mRNA processing factor 18)
- RASA1 (RAS p21 protein activator 1)
- RIPOR1 (RHO family interacting cell polarization regulator 1)
- RITA1 (RBPJ interacting and tubulin associated 1)
- SESN1 (sestrin 1)
- SH3BP5 (SH3 domain binding protein 5)
- SMC4 (structural maintenance of chromosomes 4)
- SSBP2 (single stranded DNA binding protein 2)
- TAPBPL (TAP binding protein like)
- TMEM161A (transmembrane protein 161A)
- TMEM258 (transmembrane protein 258)
- TMEM267 (transmembrane protein 267)
- TMEM97 (transmembrane protein 97)
- XBP1 (X-box binding protein 1)
- ZNF10 (zinc finger protein 10)
- ZNF586 (zinc finger protein 586)

Gene set: CPC006 A549 6H-azd8055-10.0
